Gene list: estradiol-1208
Species: Homo sapiens
Database: Harmonizome dataset CMAP Signatures of Differentially Expressed Genes for Small Molecules
Set type: small molecule perturbation
Association: gene-small molecule associations by differential expression of gene following small molecule perturbation
Measurement: gene expression by microarray

Increased expression (97):
CORT PLD3 PLA2G1B ATAD5 NOX1 ZSCAN18 PKP3 KMO HOXB2 ATP2A2 RAB31 ARHGDIA MACF1 SCD GGA1 ITPR2 CSF1R RPS6KA6 GGT1 LOC100287590 B3GALT4 MAPK11 SLC24A1 WDR25 CACNG4
NBEAL2 VNN2 BBC3 MEGF9 GGA3 SIRT4 INO80B TTC9 NCAPH2 CALD1 GSTCD EIF2S2 KRT6B CPB2 RHOBTB2 PDCD6 CNN1 ZNF214 LILRB3 PHTF2 MID1 PRB1 SMG5 FUT3 KCNS1
SUPT20H SREBF2 BMP5 SIX1 POLH SULT1B1 SYNGR1 IL6ST DDX51 DHRS12 GRIK5 PPIL2 TMEM209 CASP1 PMS2P3 DAGLA NCDN TJAP1 MADD LRRK1 FAM174B PTGES TLR2 B9D1 OPCML
AQR NMT1 FGFR2 CACTIN DHODH TNFAIP2 TJP3 PTPN18 SYT5 H2BC11 RAD54L2 LRRC1 FN1 CMKLR2 NRGN HAUS5 ANXA10 CES2 SEC63 SLC17A2 PDLIM7 PDK4

Decreased expression (100):
- ABI3BP (ABI family member 3 binding protein)
- ACBD4 (acyl-CoA binding domain containing 4)
- ADAMTS3 (ADAM metallopeptidase with thrombospondin type 1 motif 3)
- ADGRG2 (adhesion G protein-coupled receptor G2)
- ANXA2P3 (annexin A2 pseudogene 3)
- APH1B (aph-1B gamma-secretase subunit)
- APPL1 (adaptor protein, phosphotyrosine interacting with PH domain and leucine zipper 1)
- ARHGEF6 (Rac/Cdc42 guanine nucleotide exchange factor 6)
- ARID3B (AT-rich interaction domain 3B)
- ARSJ (arylsulfatase family member J)
- ATP8B1 (ATPase phospholipid transporting 8B1)
- BCHE (butyrylcholinesterase)
- BRIP1 (BRCA1 interacting DNA helicase 1)
- BTC (betacellulin)
- C1QTNF1 (C1q and TNF related 1)
- C3orf18 (chromosome 3 open reading frame 18)
- CA11 (carbonic anhydrase 11 (inactive))
- CASZ1 (castor zinc finger 1)
- CATSPERZ (catsper channel auxiliary subunit zeta)
- CCL20 (C-C motif chemokine ligand 20)
- CDC37L1 (cell division cycle 37 like 1, HSP90 cochaperone)
- CDR2L (cerebellar degeneration related protein 2 like)
- CEP83 (centrosomal protein 83)
- CHML (CHM like Rab escort protein)
- CLCN5 (Cl-/H+ antiporter 5)
- CNKSR1 (connector enhancer of kinase suppressor of Ras 1)
- CWF19L1 (CWF19 like cell cycle control factor 1)
- DBR1 (debranching RNA lariats 1)
- DDIT4 (DNA damage inducible transcript 4)
- DNAAF2 (dynein axonemal assembly factor 2)
- DPH2 (diphthamide biosynthesis 2)
- EIF2S3 (eukaryotic translation initiation factor 2 subunit gamma)
- EYA4 (EYA transcriptional coactivator and phosphatase 4)
- F3 (coagulation factor III, tissue factor)
- FBXL7 (F-box and leucine rich repeat protein 7)
- FSD1 (fibronectin type III and SPRY domain containing 1)
- GMEB1 (glucocorticoid modulatory element binding protein 1)
- GPR19 (G protein-coupled receptor 19)
- GPRIN2 (G protein regulated inducer of neurite outgrowth 2)
- H1-0 (H1.0 linker histone)
- HCG4 (HLA complex group 4)
- HIRA (histone cell cycle regulator)
- HMG20A (high mobility group 20A)
- IFNAR1 (interferon alpha and beta receptor subunit 1)
- IL32 (interleukin 32)
- IREB2 (iron responsive element binding protein 2)
- IRF1 (interferon regulatory factor 1)
- KIFC1 (kinesin family member C1)
- KRT4 (keratin 4)
- MAGEA6 (MAGE family member A6)
- MANEA (mannosidase endo-alpha)
- MATN3 (matrilin 3)
- MCMBP (minichromosome maintenance complex binding protein)
- MCRS1 (microspherule protein 1)
- MINDY3 (MINDY lysine 48 deubiquitinase 3)
- MMP9 (matrix metallopeptidase 9)
- MOB3B (MOB kinase activator 3B)
- MOXD1 (monooxygenase DBH like 1)
- MRPL28 (mitochondrial ribosomal protein L28)
- MTG1 (mitochondrial ribosome associated GTPase 1)
- MTMR11 (myotubularin related protein 11)
- MTMR12 (myotubularin related protein 12)
- MYL12A (myosin light chain 12A)
- NEAT1 (nuclear paraspeckle assembly transcript 1)
- NUDT11 (nudix hydrolase 11)
- OLFML2A (olfactomedin like 2A)
- PIN1 (peptidylprolyl cis/trans isomerase, NIMA-interacting 1)
- PIP5K1A (phosphatidylinositol-4-phosphate 5-kinase type 1 alpha)
- PLEKHM2 (pleckstrin homology and RUN domain containing M2)
- PPRC1 (PPARG related coactivator 1)
- PRKAA2 (protein kinase AMP-activated catalytic subunit alpha 2)
- PRPH (peripherin)
- RIOX1 (ribosomal oxygenase 1)
- RPIA (ribose 5-phosphate isomerase A)
- SCN9A (sodium voltage-gated channel alpha subunit 9)
- SECISBP2 (SECIS binding protein 2)
- SIDT1 (SID1 transmembrane family member 1)
- SLC20A2 (solute carrier family 20 member 2)
- SMUG1 (single-strand-selective monofunctional uracil-DNA glycosylase 1)
- STK16 (serine/threonine kinase 16)
- STX1A (syntaxin 1A)
- SULT2B1 (sulfotransferase family 2B member 1)
- TBC1D19 (TBC1 domain family member 19)
- TEAD3 (TEA domain transcription factor 3)
- THBS3 (thrombospondin 3)
- TNKS2 (tankyrase 2)
- TPCN1 (two pore segment channel 1)
- TPST2 (tyrosylprotein sulfotransferase 2)
- USP6 (ubiquitin specific peptidase 6)
- USP8 (ubiquitin specific peptidase 8)
- VASH2 (vasohibin 2)
- ZNF10 (zinc finger protein 10)
- ZNF189 (zinc finger protein 189)
- ZNF254 (zinc finger protein 254)
- ZNF304 (zinc finger protein 304)
- ZNF34 (zinc finger protein 34)
- ZNF408 (zinc finger protein 408)
- ZNF415 (zinc finger protein 415)
- ZNF552 (zinc finger protein 552)
- ZNF623 (zinc finger protein 623)
